Organism: Mus musculus
Source: Enrichr library RNAseq Automatic GEO Signatures Mouse
Set type: genes differentially expressed between conditions of a GEO RNA-seq study

Up-regulated or higher (250):
Tesc Dip2c Camk2a Cstf3 Uba1y Psph Eif4a2 Aph1b Khdrbs3 Dlg3 Tafa1 Plod1 Slc2a13 Prickle2 Ly6c1 Arpc3 Fbxw7 Npnt Sms Ctla2a Pik3ca Hip1 Nebl Rab39b Zbtb18
Ubtf Gabrb3 Ntrk3 Zfp148 D5Ertd579e Dctn4 Pcdha9 Uvrag Kcnn2 Azi2 Gopc Arhgap39 Naa50 Mphosph6 Fbxo11 Zfp677 Acap2 Nmnat1 Ccnh Nfs1 Ppp1r16b Ccdc32 Tbx3 Hivep2 Cep95
Slc24a2 Gnaq Elavl1 Chst11 Bhlhe22 Cyria BC030336 Rnf216 Eif2s3y Plxna4 Atp2b1 Ptprj Ctxnd1 Hbb-bt Rbfox1 Galnt16 Htr5b Stum Gper1 Btbd3 Ranbp3l Syndig1 Rnf149 Camk2b Cap2
Sipa1l2 Zfp91 Clec2d Cstf2t Zfp280d Ctif Megf9 Celf1 Alas2 Ddn Mbip Abi1 Tpp2 Klhl12 Htra1 Nol4 Kcnq3 Pip5k1b Kcnj6 Kbtbd11 Gm15443 Fam174b AU041133 Ddx3y Arpc2
St18 Nup88 Map4k3 Kcnip2 Txndc9 Cblb Iqsec2 Gtf2h3 Abr Oga Pdpk1 Itpk1 Dffb Tnfaip6 Zfp39 Nmnat2 Kctd4 Bag5 Bfsp2 Lgi1 Igsf11 Setbp1 Tmem150c Grem1 Arpc5
Nkx3-1 Mgat5 Zfp867 Hnrnpc Clvs1 Tspyl1 Dock11 Rps13-ps1 Cfap100 Zhx3 Mdga1 Kcnab2 Kcnj2 Dapk1 Ap2b1 Adamts20 Tafa2 Nudt10 Fmnl1 Pcdhb18 Osbpl6 Add2 Kbtbd4 Edn1 Zng1
Slc1a1 Zbtb20 B230217C12Rik Scn3b Arid2 Adcy1 Slc25a46 Ssr3 Dnajc24 Prkce Nckap1 Cabp7 Gm21769 Mpp3 Exoc6b Uty Hpca Zfp518a Snrnp48 Baiap2 Ociad2 Kcns2 Fkbp5 Nedd4l Sertm1
Parg Mical2 Prkca Dpf3 Arel1 Pter Tbl1xr1 Clvs2 Gpr22 Dlgap1 Ube2n-ps1 Cdk17 Snf8 Ddx50 Grin2a Ppp2r5e Ccdc59 Supt7l Dmtf1 Erc1 Asap2 Ppm1e Prox1 Wipf3 Ccsap
Ksr1 Mief2 Adgrl4 Neurod6 Rbbp5 Pgbd5 Akt3 Mboat2 Cct5 Pgf Shisa6 Gm43517 Map4 Fbxw11 Septin3 Ccdc85a Slc38a5 E4f1 Aak1 Bcl11b Sel1l Sh3bp5 C1ql3 Ppp3r1 Sphkap
Calm1 Gm21092 Dab1 Ankrd46 Spin1 Zmym6 Pde10a Zbtb16 Kdm5d Slc10a2 Pde7b Tmem9b Dop1a Plppr5 Piga Dio2 Ptgs2 Brinp1 Rasgef1a Il1rap Fndc5 Chn1 Hebp1 Actr2 Orai2

Down-regulated or lower (250):
Kif21b, Tiparp, Copz2, A2m, Sulf1, RP24-160I20.1, Btd, Gulp1, Arl4a, Zfp358, Slain2, Zfp618, Tob2, Cfap206, Dtx2, Fam222a, Rsph4a, Ifi27, Entrep1, Pltp, Galnt3, Wls, Pla2g5, Serpinb8, Abcc1,
Fam117a, Prlr, Dlec1, Tgtp1, Tbc1d2b, Myo5c, Cfap57, Orai1, Slc2a10, Catspere2, Kti12, Dact1, Pdk1, Mrap2, Abca4, Bgn, Ucp2, Stra6, Pvr, Eml3, Kat14, Chsy1, Vwa5b1, Prr32, Alpl,
Glb1, Naaladl2, Comtd1, Dnah6, Grin3a, Sod3, Dnah1, Drc10, Xylt1, Amotl1, Gadd45g, Csrnp1, Wrn, Pgpep1, BC067074, Ier2, Adamts1, Prkd2, Igfn1, Hacd4, Dock7, Tmem184a, Pias3, Fignl2, Mtss2,
Fam114a1, Stxbp2, Dnmbp, Swap70, Dusp1, Msx1, Maged2, Trpv4, Lepr, Cds1, Slc7a3, Ppp1r3b, Pcgf2, Pard3b, Efemp2, Slc16a2, F2r, Lpar2, Rlbp1, Iqgap1, Gadd45b, Plagl2, Myl12a, Plppr3, Kdm5c,
Sorbs3, Kcne4, Zfp146, Ccdc136, Thbs1, Prag1, Celsr1, Nr4a1, Rsrp1, St6galnac3, Mrpl54, Cfap54, Phf13, Sowahc, Smpd1, Pbdc1, Chrm4, Zfp189, Mest, Sh3d19, Tmem102, Nhsl3, Gsta4, Ltbp3, Iqub,
Rel, Zfp658, Kdm6a, Tjp3, Ddx3x, Ccnd3, Cdh3, Ace, Col18a1, Mak, Pcolce, Cgnl1, Lnx2, Rcn1, Arc, Gas6, Cd59a, Glb1l2, Slc39a4, Cpxm2, Tapbp, Nedd9, Slc12a4, Ackr3, Atoh8,
Sco2, Smim5, Rarres2, Gm26992, Cfap126, Pafah2, Impa2, Ubxn11, Rab36, Ldlr, Myo7a, Ccdc162, G6pc3, Intu, Vasn, Midn, Ak8, Lbp, Unc119, Flvcr1, Fos, RP23-354L15.1, Col4a4, Arhgap18, Per1,
Fzd7, Itpripl1, Tsku, Epcip, Junb, Cd82, Sil1, Marveld2, Wdr86, Myo10, Sntb2, Pon2, Coch, Egr4, Naga, Fhad1, Timm17b, Bmp6, Dnah11, Necap2, Wdr72, Llgl2, Otx2, Slc16a8, Eif2s3x,
Drc7, Akap12, H13, Tbc1d8, Tbc1d2, Syt9, Chdh, Clmb, Dnajb13, Itgb6, Nipal2, Tmem176b, Dusp5, Vat1l, Fads2, Col8a2, Fuz, Tc2n, Slco1a5, Sik1, Frrs1, Efs, Frem1, Piezo1, Klhdc8b,
Fads3, Cfap65, Htr2c, BC034090, Krt8, Lama5, Rxrg, Cish, Crb3, Alad, Col8a1, Egr2, Cab39l, Slc7a10, Ctsc, Mdfic, Crhr2, Kif9, Abi3bp, Fzd4, Mettl24, Ppfibp2, Krt77, Serpinb1b, Cfap251

Gene list: Sex-Biased Pathology 5Xfad Multi-Omic GSE97113 1
Study: GSE97113
